Organism: Homo sapiens
Source: Enrichr library LINCS L1000 Chem Pert Consensus Sigs
Set type: genes differentially expressed after treatment with a drug or compound
Resource: https://maayanlab.cloud/sigcom-lincs/#/Download

Up-regulated or higher (249):
SPRR1A, SVIL, PON2, HSD17B7, SFTPD, WDTC1, SCEL, KCNJ15, SPARC, CDK1, P3H2, EVPL, GGA3, TRAPPC3, NEBL, CPA3, PILRB, DSG1, DLX2, TMEM45A, CXCL14, DNAJC7, SPRR1B, SPINK5, RAD23B,
IDS, RRAGD, GALNT11, GPM6B, MEIS1, GGH, HMG20B, GLO1, TGFBR3, MTMR1, BPHL, SAP30BP, HOPX, AREG, PMEL, SFTPC, FLRT3, SLC7A8, NOX1, BBOX1, SRGN, EIF1AY, S100A2, CHN1, CNDP2,
CCL18, MCOLN1, GATA2, NUP85, MID1, PRAME, EMP2, GSTM3, SPTB, MAOA, SLC4A4, DIO2, CETN2, IL17RB, TYR, NNAT, DSC1, SLC25A14, KHDRBS3, SPON1, KLF9, TRMT2B, NPY, EPHB2, KRT16,
PI3, IL3RA, SHCBP1, ACAT2, GOLIM4, POLR2J2, VAV3, VIM, SATB2, DIPK1A, TUBB2B, FARP1, RNF43, AUTS2, HSD17B11, FAM162A, SELENOP, AQP3, MUC1, TOP2A, ATAD2, KIFC1, TPX2, E2F2, REEP1,
KRT2, ID4, CEACAM6, FLT3, SERPING1, CANT1, TXNDC9, SFTPA2, PMP22, RELN, IMPA2, IVL, TUBB2A, SMARCD3, SPINK2, ABCB1, PTN, NPIPB3, ADAMTS1, DACH1, ZNF91, GNAS, GSTA4, SLC16A6, MATN2,
PIP5K1A, SERPINB3, NPR3, FGFR3, FADS2, LMO3, TNC, AQP1, NUSAP1, CFD, PER1, SLURP1, ABCC4, NDNF, LYPD3, DNAJC1, DHFR, SELENBP1, TRIM29, UCHL1, TIMM22, ETNPPL, MAMLD1, ABCA3, TYRP1,
BCL11A, NR3C1, HAL, ATP2B4, GRB2, DDX3Y, ACAA2, CCND2, TSC22D3, GLA, HMGCS1, SETBP1, CDKN1B, MAP7, TPSAB1, RTL8C, NEFM, FKBP5, TPSB2, FERMT2, HIRA, ACP5, FKBP11, EPHA3, SOSTDC1,
POLD1, PRR11, KRT1, DNAJA3, SERPINB4, MSMO1, SSX2IP, RABL6, SUCLG1, GJA1, EXPH5, SLC12A2, VDAC3, DEFB4A, PLAGL1, CKAP2, GPNMB, MFSD12, ZNF160, ST6GALNAC2, PCLAF, SPON2, F12, ADGRA3, COCH,
FCMR, RAB32, AGPAT5, SFTPB, SPRR2B, RACGAP1, ATP6V1D, DECR2, PCP4, FASN, DES, RGS20, CKB, KDM5D, PRODH, KRT6B, KRT14, GPSM2, SSBP2, OXA1L, CD320, ADRB2, NETO2, CCL21, CDC45,
RHCG, DSP, YME1L1, S100A7, PRR16, EPHX3, PDLIM3, HAUS2, SORD, ZNF43, KIF20A, HSPA2, NOTCH2NLA, PLK1, CCNB1, NAV2, LUM, PTGDS, ITGB1BP1, RPS4Y1, TDP2, STK26, HPGD, COL4A3

Down-regulated or lower (242):
ACSL3 ACSL5 ADA2 ADAM10 ADCY7 ADGRG2 ADGRL4 ADH5 ADIPOQ ADIRF ADO AGA AGR2 AHR AKAP12 AKR1C2 ALDH1A3 ALOX5AP AMIGO2 ANPEP ANXA1 ANXA2 ANXA3 APBB2 ARFGEF1
ARHGAP12 ARHGEF3 ASCL1 ASS1 ATF4 ATP9A AVIL AXL AZGP1 BACE2 BAD BEX4 C1QA C1QB C2CD2 C3 CAB39 CARD10 CASP10 CAV1 CAVIN1 CCK CCL8 CD163 CD38
CD40 CD86 CD9 CD93 CDC20 CDCP1 CEBPB CHAC1 CHMP4A CHST15 CILP CLU CNN3 CNPY2 COPS7A CR2 CTSH CTSZ CXCL10 CXCL11 CXCL9 CYBA DAPK1 DDX3X DHRS2
DHRS3 DKK1 DLK1 DOCK10 DUSP5 DUSP6 EDF1 EGR2 EN1 EPB41L3 ETV5 EVI2A FABP4 FABP7 FBLN5 FBN1 FBXO11 FCER1G FCGR2A FCGRT FEZ1 FGL2 FKBP1B FOLR1 FSCN1
FTH1 FXYD3 FXYD5 FYB1 GABRP GALC GALNT12 GALNT6 GASK1B GCNT3 GDPD5 GIMAP4 GIMAP6 GIPC2 GPR65 GSTA1 GSTP1 HK2 HNMT HSD17B2 HSPA12A IARS2 ICAM2 IDO1 IGF2BP3
IGFBP6 IKBKE IL15 IL1RAP INSIG2 IQGAP2 IRF1 ITGA4 ITM2C IVNS1ABP JAG1 KCNJ2 KRT19 KYNU LAP3 LAPTM4B LGALS3 LIMA1 LMO2 LPAR6 LY75 LY96 LYN MAFF MAGEB2
MAGED2 MARCKS MDK MERTK MMP1 MNAT1 MRPS16 MS4A4A MSMB MUC5B NID2 NLGN4X NLRP2 NOTCH1 NRBF2 NRP1 NT5E OAT OLFML2A P2RX5 PANK2 PCTP PDP1 PEX11A PHLDA1
PIK3CD PLAAT3 PLAAT4 PLAC8 PLAU PLCB1 PLEKHM1 PLK2 PLLP PRDX4 PROM1 PRPS2 PRRX1 PSTPIP2 RABAC1 RAPGEF5 RARRES1 RRS1 RTN3 S100A6 S100P SAMSN1 SAT1 SCGB2A1 SCPEP1
SECTM1 SELENOW SERPINA5 SFRP1 SFRP4 SH2B3 SH3BP4 SH3TC1 SHANK2 SIGLEC1 SIRPA SLC23A2 SLC2A5 SLIRP SOCS1 SORL1 SPINT2 SPOCK1 STS SUB1 SUSD6 TASP1 TFEC TGFA THBS1
TLR1 TM6SF1 TMEM230 TMPRSS3 TNFSF4 TOR4A TOX3 TPD52L1 TRIB2 TSPAN13 UST VAMP8 VEGFC VPS37B VWF YTHDF1 ZNF586

Gene set: Caprolactam
